Expression In Retina Of 3 Wk R7E Spinocerebellar Ataxia 7 Mice GSE3634
Mus musculus, Enrichr library HDSigDB Mouse 2021

Study: GSE3634
Set type: gene signatures collected for Huntington's disease research
Resource: https://www.hdinhd.org/

Genes (68):
- Yif1a (Yip1 interacting factor homolog A (S. cerevisiae))
- Pde8a (phosphodiesterase 8A)
- Ints14 (integrator complex subunit 14)
- Basp1 (brain abundant, membrane attached signal protein 1)
- Opn1mw (opsin 1 (cone pigments), medium-wave-sensitive (color blindness, deutan))
- Nfya (nuclear transcription factor-Y alpha)
- Btc (betacellulin, epidermal growth factor family member)
- Dcaf4 (DDB1 and CUL4 associated factor 4)
- Faap20 (Fanconi anemia core complex associated protein 20)
- Bub1b (BUB1B, mitotic checkpoint serine/threonine kinase)
- Pnkd (paroxysmal nonkinesiogenic dyskinesia)
- Mbd4 (methyl-CpG binding domain protein 4)
- Flad1 (flavin adenine dinucleotide synthetase 1)
- Pigo (phosphatidylinositol glycan anchor biosynthesis, class O)
- Dpysl4 (dihydropyrimidinase-like 4)
- Hmgn5 (high-mobility group nucleosome binding domain 5)
- Tor2a (torsin family 2, member A)
- Erap1 (endoplasmic reticulum aminopeptidase 1)
- Ing1 (inhibitor of growth family, member 1)
- Riok1 (RIO kinase 1)
- Spock1 (sparc/osteonectin, cwcv and kazal-like domains proteoglycan 1)
- Gnb3 (guanine nucleotide binding protein (G protein), beta 3)
- Impdh1 (inosine monophosphate dehydrogenase 1)
- Limd1 (LIM domains containing 1)
- Crx (cone-rod homeobox)
- Acadvl (acyl-Coenzyme A dehydrogenase, very long chain)
- Pcp4l1 (Purkinje cell protein 4-like 1)
- Tdrd7 (tudor domain containing 7)
- Cngb1 (cyclic nucleotide gated channel beta 1)
- Grwd1 (glutamate-rich WD repeat containing 1)
- Btg2 (BTG anti-proliferation factor 2)
- Aldh8a1 (aldehyde dehydrogenase 8 family, member A1)
- Cend1 (cell cycle exit and neuronal differentiation 1)
- Slk (STE20-like kinase)
- Pter (phosphotriesterase related)
- Gucd1 (guanylyl cyclase domain containing 1)
- Rgs4 (regulator of G-protein signaling 4)
- Ppa1 (pyrophosphatase (inorganic) 1)
- Ppef2 (protein phosphatase, EF hand calcium-binding domain 2)
- Eml3 (echinoderm microtubule associated protein like 3)
- Tkt (transketolase)
- Ctsz (cathepsin Z)
- Sub1 (SUB1 homolog, transcriptional regulator)
- Mab21l1 (mab-21-like 1)
- Elovl2 (ELOVL fatty acid elongase 2)
- Kcnip4 (Kv channel interacting protein 4)
- Thumpd1 (THUMP domain containing 1)
- Pigp (phosphatidylinositol glycan anchor biosynthesis, class P)
- Lenep (lens epithelial protein)
- Fut8 (fucosyltransferase 8)
- Dera (deoxyribose-phosphate aldolase)
- Tm7sf3 (transmembrane 7 superfamily member 3)
- Apba2 (amyloid beta precursor protein binding family A member 2)
- Cckbr (cholecystokinin B receptor)
- Lhx2 (LIM homeobox protein 2)
- Ankrd33 (ankyrin repeat domain 33)
- Mgll (monoglyceride lipase)
- Calb1 (calbindin 1)
- Rsad2 (radical S-adenosyl methionine domain containing 2)
- Mbp (myelin basic protein)
- Cnnm2 (cyclin M2)
- Mpp4 (membrane protein, palmitoylated 4 (MAGUK p55 subfamily member 4))
- Pttg1ip (pituitary tumor-transforming 1 interacting protein)
- Bmerb1 (bMERB domain containing 1)
- Unc119 (unc-119 lipid binding chaperone)
- Fabp7 (fatty acid binding protein 7, brain)
- Gp2 (glycoprotein 2 zymogen granule membrane)
- Entpd4 (ectonucleoside triphosphate diphosphohydrolase 4)
